Organism: Mus musculus (genes given as human orthologs)
Source: ChEA3 benchmark signatures
Content: genes that go down after a single transcription factor is knocked out, knocked down or overexpressed (GEO study)

Genes (260):
CTNNB1, PLK3, RPL37, RPS2, SERPINE2, RPS23, BTF3, RACK1, PHF5A, SDHD, DCAF1, WSB1, MYO10, TRA2B, PFKL, PRPF8, GSN, PGK1, HSD17B12, PPIA, PPIC, JPT1, CYC1, SEC61A1, ENG,
NUP85, KDM3A, DNAAF10, MICOS10, ADSS2, APLP2, RAN, LDHA, SLC25A17, HSP90B1, FBL, IER3, ARGLU1, RPL3, ATP1B3, ACO2, PABPN1, POLR2G, SNX1, EPN2, NUDT4, EHMT2, UBR4, RSL24D1, UBC,
BSG, CCND1, RPLP0, ACTG1, LMO4, PTP4A3, RAD51AP1, ANK1, ARHGDIA, SEM1, SAT1, TAF1D, HNRNPLL, RPL7, TPI1, PSMA4, IGF2BP2, SKIC8, HTRA2, UBB, SSRP1, EEF1D, MFGE8, MCM4, UGDH,
ADSL, RPS24, GNAI3, GAA, CDK1, SREBF1, MAT2A, LAPTM4B, PRKCSH, ATP1A1, TMED2, CDC37, SERPINF1, GAPDH, TRAF4, FABP7, CD9, COL4A2, RPL28, RPA1, DNMT1, TUBA1B, LIMA1, CSNK1D, MAEA,
AZIN1, YTHDC1, HMGA2, CCNB2, IMP3, BANF1, ART3, NPM1, PLSCR1, AUP1, FASN, ATF1, RPL8, TOP2A, GNG12, U2AF2, EFTUD2, PCBP1, ANAPC5, SMC3, PDK1, EEF2, MCM2, COL4A1, SNRPG,
SRSF6, EEF1A1, PPP1R14B, EIF4B, DLST, HK1, MOGS, ADK, CCT8, USP34, RETREG1, ANXA5, MARCHF6, SMAD1, DIP2B, ATP5IF1, COX7C, PGM2, RAC1, MRPL12, LYPLA2, LY6E, GJA1, KIF23, DCPS,
CNBP, U2AF1, F3, FKBP9, ALYREF, TMSB4X, PCBP2, IFRD2, CDCA7L, AGPAT5, SOX11, NDUFV1, RACGAP1, UQCRC1, CORO1C, SNU13, DDX5, TMPO, FTH1, PABPC1, ST13, ELOVL5, TUBA1C, MCM7, EI24,
POLD2, CBX5, TMOD3, GPS1, CDC6, ERO1A, CD200, CCT4, FKBP4, RPS15A, KANSL2, TCF12, PAPSS1, RPS6, FKBP1A, HSPA8, GANAB, POLR2M, RAB5C, PLP1, DCK, PLEC, PHB2, SLC25A36, COX7A2,
PFDN6, MYH9, RANGAP1, RPL13, HEXA, AHCYL1, CDC45, FKBP2, RPL41, SSR3, SPATS2, SCARB1, ARL1, CSE1L, STIP1, STRAP, HNRNPA2B1, POLR2F, FKBP11, PSMD3, RNASEH2C, APOD, GRINA, CBFB, DUSP6,
SPDL1, EIF1B, ITGA6, PES1, COG6, AMD1P2, EIF3L, HMGN1, RPS19, ARHGAP39, SEPTIN7, ADCY6, CCT7, MRPL51, CHORDC1, UHRF1, SRSF2, MAF1, DNAJC7, LMTK1, TRAM1, RGS14, TXN2, PFKM, EIF3D,
HSPA5, AK2, EIF4A3, HSP90AB1, PKM, ERH, ANLN, ST3GAL5, IMPDH2, DCTPP1

Experiment: NR4A2 OE MOUSE GSE3571 CREEDSID GENE 1290 DOWN
